Organism: Homo sapiens
Source: Enrichr library Drug Perturbations from GEO 2014
Set type: genes differentially expressed after treatment with a drug or compound
Resource: http://www.ncbi.nlm.nih.gov/geo/

Up-regulated or higher (42):
- YY1 (YY1 transcription factor)
- SMC6 (structural maintenance of chromosomes 6)
- ST3GAL1 (ST3 beta-galactoside alpha-2,3-sialyltransferase 1)
- NPM3 (nucleophosmin/nucleoplasmin 3)
- CHCHD6 (coiled-coil-helix-coiled-coil-helix domain containing 6)
- HDLBP (high density lipoprotein binding protein)
- HAL (histidine ammonia-lyase)
- EPC1 (enhancer of polycomb 1)
- KPNA3 (karyopherin subunit alpha 3)
- PSMB7 (proteasome 20S subunit beta 7)
- CDC23 (cell division cycle 23)
- DCTN2 (dynactin subunit 2)
- GATA2 (GATA binding protein 2)
- DNAJC13 (DnaJ heat shock protein family (Hsp40) member C13)
- WAPL (WAPL cohesin release factor)
- FAM170B (family with sequence similarity 170 member B)
- 5830420C07RIK
- CPE (carboxypeptidase E)
- AKT3 (AKT serine/threonine kinase 3)
- 4930503B20RIK
- PLRG1 (pleiotropic regulator 1)
- CPD (carboxypeptidase D)
- RHOT1 (ras homolog family member T1)
- MARCHF5 (membrane associated ring-CH-type finger 5)
- CYP2D9
- NPFFR2 (neuropeptide FF receptor 2)
- SERPING1 (serpin family G member 1)
- OS01G0925400
- DLD (dihydrolipoamide dehydrogenase)
- TNFRSF8 (TNF receptor superfamily member 8)
- TRHR2
- PDIA3 (protein disulfide isomerase family A member 3)
- FGFR4 (fibroblast growth factor receptor 4)
- RGS20 (regulator of G protein signaling 20)
- MAGEA4 (MAGE family member A4)
- RB1 (RB transcriptional corepressor 1)
- RBBP6 (RB binding protein 6, ubiquitin ligase)
- TEAD3 (TEA domain transcription factor 3)
- CALY (calcyon neuron specific vesicular protein)
- NEURL1 (neuralized E3 ubiquitin protein ligase 1)
- BNIP2 (BCL2 interacting protein 2)
- ATP6AP2 (ATPase H+ transporting accessory protein 2)

Down-regulated or lower (192):
TNIP3, ECHS1, PANX1, PCGF5, QSER1, NDC1, UST, PCNA, OS01G0198500, SNAPC1, RGS16, AKNAD1, SRSF5, HAPLN1, HSF2BP, NOVA1, ILRUN, 4931403M11RIK, IAH1, ANCE-5, ZFP758, GRM4, OS03G0712400, DDX3X, DGCR6L,
INPP4B, COQ10B, SSH1, LOC732037, CDK18, BARX2, LOC158402, POLL, PSMC3IP, ARPC5L, RDH5, OS05G0463600, JRK, IPO13, FBXO4, ELP1, 1700129C05RIK, MAPK8, TRIM39, DR1, SIX6, NDUFC2, ACP2, 9630014M24RIK, PURA,
CCT3, OS01G0232100, PSMB3, SSC4D, H1-9P, OR10H1, SLC75A1, MED13, TMEM184B, CG2211, CXCR2, ATP6V1B2, TLR8, DUSP8, MARS2, PPM1L, NEUROD6, GPR20, C1QTNF4, CACNB1, NXF1, IL33R, STK38, OS02G0539200, CBLN3,
MEP1A, QARS, ODC1, ATP1B2, PPP1R9A, PSMD5, OLFR1047, RNF24, MYO9A, PXMP4, SMARCC2, NEURL1B, 4930413E20RIK, GLNPH2, AP1B1, C21orf91, CAPN2, SCARB1, SST, BMP7, FBXL18, REEP1, 2610528E23RIK, CSN1S1, NCOA5,
PBRM1, PPARG, PSMD6, NDUFAF5, NDUFAB1, SLC22A3, NRXN1, MFAP1A, GGA2, OS08G0509200, LSM5, PLCH1, SPNS3, NFKB1, GM4573, RFT1, RHOV, GEMIN4, SAMD12, CTHRC1, EID1, BRSK2, WAPL, CCNJL, REC8,
MICAL3, E130303B20RIK, CG6049, ATP9A, CPNE1, LOC685005, NFKBIA, SUPT6H, MFAP5, LP_1648, CLK4, ARHGAP11A, EFEMP2, SEMA3C, ITGAE, MAP3K19, MTBP, OS09G0414900, UBE2Q1, PPM1A, VPS36, GSX1, MBP, PALM2AKAP2, 4930474G06RIK,
TRDMT1, AQP8, CTAGE1, NUDT17, OS01G0613800, ADGRG2, AFDN, H2-Q7, OS03G0395900, TTC21B, SEC24C, ENAM, TESMIN, MUC15, RAB6B, HERC2, TNFSF11, SLC4A5, 0610040A22RIK, EWSR1, GRAMD2B, E030041M21RIK, CCDC162P, ACP1, JAZF1,
D230034L24RIK, EPHA1, POLR3H, ABCD4, IGF2BP1, ZFP212, GMFG, OS09G0103200, CAPSID, NLK, 4921510H08RIK, BNIP3L, LOC728288, TMEM131, CXCR4, PXMP2, OS11G0181100

Set: estradiol oncorhynchus mykiss gpl2096 gse5643 chdir
Study: GSE5643
